SA-424380
Homo sapiens, Harmonizome dataset LINCS L1000 CMAP Chemical Perturbation Consensus Signatures

Set type: small molecule perturbation
Association: gene-small molecule associations by differential expression of gene following small molecule perturbation
Measurement: gene expression by L1000 assay

Increased expression (1):
- CDCA4 (cell division cycle associated 4)
